# CPC002 HA1E 24H-aminopurvalanol a-10.0

Organism: Homo sapiens
Source: Enrichr library LINCS L1000 Chem Pert
Set type: genes differentially expressed after treatment with a drug or compound
Resource: https://clue.io/

Up-regulated or higher (119):
ACTL7A, BRCA2, ITGB1BP1, LMO4, HSPH1, ZNF821, CCN1, WSB1, CALHM2, NR2F6, ARG2, DDX27, HSPG2, DPM2, TANK, GNLY, P2RY2, DNASE1L2, RAB3GAP1, P2RY14, PIP4K2A, ANO10, NPAS1, FRS2, DAG1,
G3BP2, DCAF4, MAPRE3, RBCK1, CCND2, ACAD8, NPAS2, OSBPL7, HUS1, DCAF6, H2BC14, HSPA13, PTGES, ASMTL, CYP2E1, AOX1, CYP2A7P1, ARL5A, NFATC3, FMR1, CRY2, GABRP, TCP11L1, OAS1, DNAJB2,
ZNF862, WASHC3, TAF6, CLCN7, ELP4, EDDM3A, APLNR, RAD50, HDC, IGHM, YIPF1, FASTKD2, KCNQ2, DCAF11, IMPG1, ODR4, IDH3A, CCL19, HNRNPD, ITGBL1, TAF1A, GSAP, INO80B, MSX1, DDB1,
CRTC3, MYLK, NR0B1, ACAA2, NRF1, APLP1, CANT1, LAG3, ADAP1, ABCB6, SLC25A46, FKBP1A, JMJD7, SYNRG, CRX, CLASP2, DICER1, INPP5B, MYCBP2, ABHD6, YME1L1, ARHGEF12, MAB21L1, ETNPPL, ITCH,
CCDC22, ZNF83, GP9, HMGN5, ZKSCAN4, DLEC1, AFF1, P4HA2, MELK, DPM3, RNF167, CA3, IGSF3, HUNK, ADAM23, DDX18, AHCYL2, NUP85, NR0B2

Down-regulated or lower (152):
PTPN1 CEP72 CD55 MNAT1 CACNA1A FNDC4 POU3F2 DNAJC4 ATP5MJ NPY4R SSBP2 HBB LSM14A CPNE6 ANKRA2 GFI1B PODNL1 CLPX RHOV DLGAP4 CDKN2D ARHGAP33 IL27RA CYB5B TMEM109
CFLAR BIN1 DCUN1D4 CREBBP BLCAP RGS2 DPYD AKT1 NUP133 H2AZ2 LHCGR DDR1 SLC5A6 ENOPH1 LSR NAXD ADSS2 ZNF132 LYRM1 YJU2 PPP2R5D EDEM3 BATF FIP1L1 CBFA2T2
DNPH1 FOXF1 XBP1 ESS2 EIF3M CA12 ATP2B3 GTPBP4 CYP2R1 RPN1 ARHGDIB LRP3 CCL18 HROB EIF4A1 CARMIL1 CCNF JMJD6 ADAM18 REX1BD ADH1B ARHGAP28 MARS1 CYP2A7 DLGAP1
SNHG20 GP2 BTN3A1 TCERG1 EXOSC2 ASB1 ABCG1 AP3D1 GYG2 KCTD5 CDC14B CD84 ADK ATF7IP ABCC6 FTSJ1 ASPH ARMC9 MYL9 BLZF1 ETS2 ARID5B CHRNA4 TMEM242 ADCY3
NOTCH1 ANXA2P2 MAPKBP1 CR2 FPR1 DHRS2 DAXX THAP11 ADCY2 NOS2 ARHGAP25 MRPL44 BCLAF1 ATXN7L1 BTC PRKACA ESRRA LRRC15 CDK13 CALM1 ARHGAP32 EIF5A GTF2A1 CTDP1 PDLIM1
UGCG CD6 FERMT2 DSG2 CLEC7A BAZ2A TWF2 CTDSP1 ANXA2P1 CPS1 HSPB1 POP4 CHRDL1 ADA2 OXCT1 EGFR COPS8 COCH CMPK1 FGFR2 DRAM1 PRKACB BEND5 NOLC1 SMNDC1
COPS7B DNAH3
